MMP26
Homo sapiens, Harmonizome dataset LINCS L1000 CMAP CRISPR Knockout Consensus Signatures

matrix metallopeptidase 26. Proteins of the matrix metalloproteinase (MMP) family are involved in the breakdown of extracellular matrix in normal physiological processes, such as embryonic development, reproduction, and tissue remodeling, as well as in disease processes, such as arthritis and metastasis. Most MMP's are secreted as inactive proproteins which are activated when cleaved by extracellular proteinases. The encoded protein degrades type IV collagen, fibronectin, fibrinogen, casein, vitronectin, alpha 1-antitrypsin, alpha 2-macroglobulin, and insulin-like growth factor-binding protein 1, and activates MMP9 by cleavage. The protein differs from most MMP family members in that it lacks a conserved C-terminal protein domain. [provided by RefSeq, Jul 2008] (NCBI Entrez Gene Database, 56547)

Link: https://ncbi.nlm.nih.gov/gene/56547
Set type: gene perturbation
Association: gene-gene associations by differential expression of gene A following perturbation of gene B
Measurement: gene expression by L1000 assay

Increased expression (248):
TGM2, CYP4B1, LSM5, EIF1AY, RPS4Y1, C1QB, IFI44L, SFTPD, RNASE1, TXNDC9, C1QA, MT1M, SERPING1, ADIRF, NUPR1, GNG11, MX1, IFI6, CCL19, KDM5D, C4BPA, GPNMB, IFI44, HSPB8, SFTPC,
LAMP3, GPX3, IFIT1, NIBAN1, ISG15, DCUN1D4, CYP1B1, MAFB, TYROBP, ACSL1, CCL5, DHCR24, MAOA, NNMT, SRD5A1, TSPYL5, DOCK4, SYNM, PLA2G2A, TMSB15A, MLPH, HLA-DQA1, SCGB1A1, TSPAN4, SELENBP1,
SFTPB, SRGN, SFTPA2, TFPI, GPR137B, MX2, UBE2L6, LBH, CXCL9, RPS6KA2, H2BC12, TNS1, IFI27, F8, CSRP1, PLA1A, FIS1, CD163, CD320, S100A4, HERC5, ANOS1, RBX1, HERC6, IFIT3,
HOPX, ADGRF5, CHRDL1, IGFBP2, CCL20, MAGEA3, CLEC3B, IL7R, SLC39A8, TSPAN13, TPSAB1, RSAD2, LGALS1, NDNF, ACP5, ICAM2, ACP3, IFIT5, LY96, CACNA2D2, AKR1C2, CXCL13, CPA3, RDH11, NPC2,
MS4A6A, NSDHL, FCER1G, PID1, SRPX, AHNAK2, IFI35, FBLN1, MS4A4A, AXL, SIDT2, BCHE, OAS2, LYRM1, RABAC1, ARMCX5, NBL1, MCOLN1, COXFA4, AKR1C1, ADH1B, EMP3, HTATIP2, ATG4A, NFE2L2,
COX7B, MAF, EFNB2, RRAS, KRT19, CCL18, PSMD10, DDX3Y, ID1, NIT1, TMEM158, PMP22, SLIT2, SLC19A2, CLDN5, LEPR, LPCAT1, PIR, CCL21, TEFM, MALL, PLD3, NETO2, CYB5R1, IRF9,
CLGN, NKX3-1, TBC1D9, CSGALNACT1, CSF2RB, NDUFB7, ARHGAP29, DPT, LCP1, ZBTB18, TAX1BP3, C1orf174, JCHAIN, ASF1A, AKR1B1, CD38, TBX3, RARRES2, CETN2, HLA-DMB, RAB11FIP2, MIOS, CYBRD1, AQP1, KLHDC10,
CDK19, PPIE, STK26, CCDC92, UFD1, MAD2L1, HSPA1A, TRAK2, WASHC3, CPM, DES, ZNF532, PDGFRL, ALOX5, CCL13, TMEM106B, RLIG1, FUCA1, IL1R1, FCGR2B, LIMCH1, PLA2G12A, PPP1R3C, COX7A2, TIMM22,
BMI1, ABCA3, IRF7, HSD17B6, ZCCHC24, SORD, NOTCH2, SSR4, THBD, DMBT1, GLRX2, APOD, TGFBI, COMT, MAGED1, TRIM38, POP7, DDX60, VWF, PSMB3, STK17A, CRISPLD2, PRELP, CPB1, HLA-DPA1,
BLVRB, CAPG, UQCR11, PLA2G7, DEGS1, AKR1C3, KLK2, CDH5, C1orf54, PRAME, RPP30, LTBP4, SELENOW, CD9, ELN, IL13RA2, PARP2, VWA5A, MCTS1, UTP14A, G6PD, XCL1, MSRB2

Decreased expression (250):
XIC, ADM, PEG3, EIF6, CST1, KRT23, SIRT3, CA2, AKAP1, PHLDA1, ACTA2, CEACAM1, VDAC1, RNPS1, CALB1, PKD1P1, SET, RAD23B, H1-10, SLC25A6, CAMK2N1, FAM120A, BEX1, ABAT, SLC2A5,
S100A7, SPINK1, NHERF1, SCGB2A1, EIF4B, LGALS4, NPM1, OXA1L, NPIPA1, NPIPB3, SLC2A3, F3, BAALC, HMGA1, DDR2, ADD3, CHGB, GOLGA8A, PTCH1, LIMA1, GATM, DDX42, SCGB1D2, EIF3H, C2CD5,
EDN3, PROM1, SERPINA1, IVNS1ABP, CTSV, DDX21, CLTB, IPO7, PKP2, FZD5, EIF3E, ADAM10, CLDN10, AHCY, PPFIBP2, GAL, RNF128, PEG10, DSP, ZFP36L2, TIMM9, KANK1, PAH, PITX1, GNAQ,
TFF1, KLF6, HILPDA, DMTF1, ZMYND8, RAB40B, SULF1, ALDH5A1, CAPN15, SCGB2A2, IARS2, CANX, CA12, ATP11B, RAB25, ALB, VSNL1, NRN1, H3-3B, INAVA, HNRNPF, BCAT1, LRRN3, SMC1A, ACD,
PI3, GJA1, CLDN7, ZBTB35, HMGCS2, SERPINA6, RFNG, FERMT1, TYMS, EPAS1, TRAF3IP2, NLRP2, MCM2, POSTN, PIP5K1B, SPRR1B, FNDC3B, HNRNPK, HIGD2A, TAOK3, PCK1, F2RL1, HSPA9, ANP32B, STK10,
KRAS, GPRC5B, PLP1, RPL14, TCEA1, MPZL2, VPS37B, RRS1, PEBP1, DDX17, PCMTD2, HOXB6, ECM1, ACAA1, SLC16A1, SORL1, FAM169A, CPNE1, SNAP25, ASAP1, YWHAZ, SLC5A6, HSD17B2, FBXW7, GOLM1,
ATP1A1, MSX1, PABPC3, ADAMTS5, FCGBP, ASRGL1, MEG3, RALGDS, ELANE, THBS1, PCSK1N, CDK18, OXTR, RNASE2, AHCYL1, PNN, EPHA1, VNN1, KLK6, CBX4, CCNG1, RABGAP1, FOXN3, RBBP7, BHLHE41,
APOA2, PLLP, TOMM20, GNA13, SH3GL2, KLF4, ELP1, TPM4, HOXB2, SPRR3, CST4, MYRF, RNF44, RSL1D1, PDLIM1, ETNPPL, RAPGEF4, GDF3, MST1, SRSF1, AGT, LRRFIP1, SLC25A13, ZNF721, SULT1C2,
TCP1, SLC7A5, ZNF395, GRAMD2B, FMO1, NEAT1, PILRB, KCNJ16, ITGA6, CNTN1, YWHAE, SCNN1A, MUC5AC, GFAP, CA9, BCLAF1, KLK10, SNCAIP, RCN2, ATP1B3, P2RX4, WEE1, MATR3, AFP, MPO,
FAT2, ESRP1, RBM39, GRB7, NSA2, AMIGO2, PSD3, LRP4, THBS2, SNX5, CRK, SPRR1A, KLF2, KPNA2, SOX9, AZIN1, RPS14P3, H2AX, GSTA1, BBOX1, CPSF1, ZNF195, ZNF91, TERF1, POU5F1B
